Organism: Homo sapiens
Source: Harmonizome dataset CMAP Signatures of Differentially Expressed Genes for Small Molecules
Set type: small molecule perturbation
Association: gene-small molecule associations by differential expression of gene following small molecule perturbation
Measurement: gene expression by microarray

Increased expression (98):
- LLGL1 (LLGL scribble cell polarity complex component 1)
- PKP1 (plakophilin 1)
- BTC (betacellulin)
- RYR1 (ryanodine receptor 1)
- PRSS21 (serine protease 21)
- ADRB1 (adrenoceptor beta 1)
- KLHL3 (kelch like family member 3)
- IFNA1 (interferon alpha 1)
- KCNQ1 (potassium voltage-gated channel subfamily Q member 1)
- CLCN4 (Cl-/H+ antiporter 4)
- GGA3 (golgi associated, gamma adaptin ear containing, ARF binding protein 3)
- MRC2 (mannose receptor C-type 2)
- HSD3B2 (hydroxy-delta-5-steroid dehydrogenase, 3 beta- and steroid delta-isomerase 2)
- IGFBP5 (insulin like growth factor binding protein 5)
- CD6 (CD6 molecule)
- TBC1D8 (TBC1 domain family member 8)
- PARP3 (poly(ADP-ribose) polymerase family member 3)
- GLP1R (glucagon like peptide 1 receptor)
- MTSS1 (MTSS I-BAR domain containing 1)
- KIDINS220 (kinase D interacting substrate 220)
- GJA4 (gap junction protein alpha 4)
- KLF3 (KLF transcription factor 3)
- DLGAP4 (DLG associated protein 4)
- WNT8B (Wnt family member 8B)
- CYP3A5 (cytochrome P450 family 3 subfamily A member 5)
- MBNL1 (muscleblind like splicing regulator 1)
- RTN2 (reticulon 2)
- NDUFA2 (NADH:ubiquinone oxidoreductase subunit A2)
- MC2R (melanocortin 2 receptor)
- NEURL1 (neuralized E3 ubiquitin protein ligase 1)
- SCN2B (sodium voltage-gated channel beta subunit 2)
- ACOX1 (acyl-CoA oxidase 1)
- AGER (advanced glycosylation end-product specific receptor)
- FN1 (fibronectin 1)
- NCOR2 (nuclear receptor corepressor 2)
- VEGFC (vascular endothelial growth factor C)
- ARG1 (arginase 1)
- ATXN3L (ataxin 3 like)
- HDC (histidine decarboxylase)
- ERC2-IT1 (ERC2 intronic transcript 1)
- MMP16 (matrix metallopeptidase 16)
- RAB6A (RAB6A, member RAS oncogene family)
- RXRB (retinoid X receptor beta)
- PRB1 (proline rich protein BstNI subfamily 1)
- TRIM62 (tripartite motif containing 62)
- LEF1 (lymphoid enhancer binding factor 1)
- ESR1 (estrogen receptor 1)
- RAB27B (RAB27B, member RAS oncogene family)
- MYOZ1 (myozenin 1)
- ATP1A3 (ATPase Na+/K+ transporting subunit alpha 3)
- PLCB1 (phospholipase C beta 1)
- TRAF1 (TNF receptor associated factor 1)
- STEEP1 (STING1 ER exit protein 1)
- INHBA (inhibin subunit beta A)
- DNAJB5 (DnaJ heat shock protein family (Hsp40) member B5)
- APBB2 (amyloid beta precursor protein binding family B member 2)
- CACNA2D1 (calcium voltage-gated channel auxiliary subunit alpha2delta 1)
- C11orf16 (chromosome 11 open reading frame 16)
- TBC1D16 (TBC1 domain family member 16)
- FHL1 (four and a half LIM domains 1)
- HRH3 (histamine receptor H3)
- TEAD1 (TEA domain transcription factor 1)
- ICOSLG (inducible T cell costimulator ligand)
- RAG2 (recombination activating 2)
- SRSF5 (serine and arginine rich splicing factor 5)
- RFPL1 (ret finger protein like 1)
- PRM2 (protamine 2)
- SLITRK2 (SLIT and NTRK like family member 2)
- GSPT2 (G1 to S phase transition 2)
- PYGB (glycogen phosphorylase B)
- PDGFRL (platelet derived growth factor receptor like)
- DICER1 (dicer 1, ribonuclease III)
- PAX2 (paired box 2)
- HCAR3 (hydroxycarboxylic acid receptor 3)
- LILRA6 (leukocyte immunoglobulin like receptor A6)
- CSNK1E (casein kinase 1 epsilon)
- PDE7B (phosphodiesterase 7B)
- EFNA3 (ephrin A3)
- CD59 (CD59 molecule (CD59 blood group))
- MED14 (mediator complex subunit 14)
- KSR1 (kinase suppressor of ras 1)
- TRBC1 (T cell receptor beta constant 1)
- CCDC92 (coiled-coil domain containing 92)
- SLC11A1 (solute carrier family 11 member 1)
- SLAMF7 (SLAM family member 7)
- NECTIN2 (nectin cell adhesion molecule 2)
- DCAF13 (DDB1 and CUL4 associated factor 13)
- NRG1 (neuregulin 1)
- ZFYVE9 (zinc finger FYVE-type containing 9)
- SUGCT (succinyl-CoA:glutarate-CoA transferase)
- CSN2 (casein beta)
- ATF7IP (activating transcription factor 7 interacting protein)
- TLE1 (TLE family member 1, transcriptional corepressor)
- EFNA5 (ephrin A5)
- TRIM58 (tripartite motif containing 58)
- SIT1 (signaling threshold regulating transmembrane adaptor 1)
- KCNH6 (potassium voltage-gated channel subfamily H member 6)
- AMFR (autocrine motility factor receptor)

Decreased expression (97):
NOL12 SPAG1 TMEM115 NOL10 LIMS2 KDM7A PORCN ZNF816 CRYGC PAFAH1B2 PTGIR SLC38A12 NPIPB3 MYL12A QTRT1 ZNF280A CHST4 SLC3A1 SLC10A3 FAM131A SLC12A9 ZBED8 FMO4 PIP5K1C RNF126P1
MICALL2 FAAP24 CD82 KIAA0319L ZBTB22 TMC5 H2AC14 GSDMD ZNF76 MAP3K8 LY6E ACTR3B ALPK1 FAM50B PLAT NOP2 FAM222B ELOA2 SH2D4A SLC2A4RG SCAMP5 TLR1 NR1D2 CCZ1B BHLHE41
RIN1 CPNE7 PCDH12 KCNK5 DNAAF11 TSPAN13 LSM14B PHC1 UBQLN4 KHDRBS3 MYH15 PRR7 FAM120C PAIP2B ALDH2 RETN UNC93B1 DGAT1 LZTR1 SKIC2 AP5S1 PPP1R3C HLA-DMB ATAT1 RTL8C
MFSD11 CEP295 RFWD3 MUM1 KDM5C USP27X MBTD1 OR7E47P SLC8B1 CDHR2 PTPN4 UCN RAB3IL1 MRAS CPPED1 DIP2A GIT1 ERO1B GPR68 STX11 USB1 HSPA2

Gene list: isocarboxazid-2562
